Medroxyprogesterone acetate_SW48
Homo sapiens, Harmonizome dataset Tahoe Therapeutics Tahoe 100M Perturbation Atlas

Medroxyprogesterone acetate perturbation in SW48 cell line (Tahoe Therapeutics)

Set type: drug perturbation
Association: gene-drug perturbation associations by differential expression of gene following drug perturbation
Measurement: gene expression by RNA-seq

Increased expression (100):
EEF1G, SLC2A1, ACTG1, CD36, EEF2, FAT1, PHLDA1, GPRC5A, NDRG1, ITPKC, RNF43, EGR1, LAMC2, ATXN1, PLAUR, ERO1A, GAPDH, PDE4B, AREG, EVA1C, NR4A2, NCEH1, SERPINB1, CTSB, EPHA2,
KMT2C, MGAT5, TGFB2, AXIN2, FLNA, SPRED2, MTUS1, DOCK5, OXR1, RUNX2, P4HA1, GCLC, ITGA2, DSCAM, KLK10, FOSL1, RNASEH2A, LOC102724023, PPFIBP1, BCL2L1, USP6NL, EMP1, SLCO1B3, PDIA3, TGFBR2,
HMGA1, EDAR, NTSR1, LMO7, NAALADL2, FTH1, EEF1A1, ANKRD12, CD9, PGK1, EGLN1, SLC5A3, YAP1, MYC, ESYT2, SREBF2, RAPGEF2, ACTN4, LOC112694756, SIPA1L1, ANXA3, ARFGEF3, SRRM2, OSBPL10, BMP4,
PKM, ARHGAP42, NIBAN2, PFKP, BNIP3L, EGFR, NR4A3, TXNIP, ARL5B, NR4A1, KCMF1, MT2A, CDCP1, ZNRF3, TMEM41B, RANBP9, ZFP36L2, ZBTB20, EXOC6B, MPP2, CTDSPL, ARID1B, TSC22D2, YEATS2, KDM7A

Decreased expression (100):
PTMA IER3 TMSB10 HSP90AA1 HSPA5 HSP90AB1 CD55 VCL RPS24 HSPD1 HNRNPA2B1 NPM1 MTAP FERMT1 RPL31 S100A10 AKAP13 RPL5 RCOR1 RPS8 HNRNPU DSPP RSL1D1 CALM1 HNRNPH1
RPL34 RPS3 GARS1 ARL6IP1 CALM2 LAMA4 TPT1 SQSTM1 YBX1 RPL26 RPL19 RPL32 RPS12 HSPA9 HSP90B1 CCT6A EIF1 ANXA1 LAMB3 PRKDC IARS1 SYNE2 FHIT CBX3 RPL12
RPS17 RPLP2 EPS8 KRT18 RBM25 SF3B2 RPL23 MTHFD1L TOMM20 CENPF ABR MDM2 RPS6 RPS5 RPS27A EZH2 FTL HILPDA RSRC2 RBM39 HNRNPD SLC4A7 EIF3A RPS23 TUBB
RPS19 CCT4 RPL37A NOLC1 GPHN RPL14 HMGB1 DNAJA1 COG5 GAREM1 ANKRD11 ZBTB7C PTGES3 MATR3 NUCKS1 YWHAE ZFP36L1 RPL7A RBM26 OSBPL3 CTNNA1 SET DEK ASPH SETD5
